Gene set: BRD-K72050003
Species: Homo sapiens
Database: Harmonizome dataset LINCS L1000 CMAP Chemical Perturbation Consensus Signatures
Set type: small molecule perturbation
Association: gene-small molecule associations by differential expression of gene following small molecule perturbation
Measurement: gene expression by L1000 assay

Increased expression (329):
FBXW11, PSIP1, IQGAP1, GABBR2, OR6A2, COL4A2, CYP11A1, NOX3, KISS1, MGAM, APOBR, OR11A1, PPBPP2, CAMK1G, ADAM23, HSPA9, B3GALT1, SSTR3, EPRS1, SMARCA2, FLNA, TNP2, MC5R, KIAA1549L, GIPR,
ROBO4, ZFAND5, NR5A1, OR10H2, PLXNB3, RHOA, EFCC1, HNRNPAB, ECPAS, TUBB6, HCN4, PPP2CA, HNRNPU, PRDM14, SLC10A2, XCR1, SEC63, DESI1, PRPF3, NTNG1, FCGR1A, LHCGR, SPTBN5, SMR3A, TDRKH,
CALCB, NARS1, GCM1, TBX4, IFNA1, TSPAN32, P2RY4, MCHR1, MC4R, SERBP1, SH3BP4, EPHB1, USP29, PAM, FANCE, ZNF81, KLHL4, BCLAF1, DHX30, CHD2, KANK1, WNK1, CHAF1A, NDST1, TACR3,
PPIP5K2, RBMY2FP, AQR, TMEM59L, NECTIN1, ITGB1BP2, KCNJ10, ISOC1, CHRM2, CTNNAL1, GPR176, OGDH, AFF4, CCDC47, PRODH, JPH2, IARS1, ADAMTS7, RPUSD2, SMCHD1, E2F4, MAPK8IP1, HNRNPA0, FKRP, MYO9B,
PDPR, ZYX, VAC14, SHCBP1, EIF4G2, AGPAT5, GPR31, EEF2, IL9, NCBP1, TULP2, TFE3, GS1-600G8.3, CALB1, MTOR, GRIA1, PDS5A, LRRC8D, SLC22A6, SLC6A9, LDOC1, ZNF174, P2RY2, DLGAP2, PEA15,
GCM2, TMEM39B, PSG6, NPM1, CST2, FSHR, CLTB, EPB41, ATRNL1, GPR15, ETV7, RANBP2, SLC24A2, PCNX1, ZNF574, TPI1, GPC1, GPC5, MRPL24, DCTD, ZNF391, OTUB2, ROCK2, OR2J3, PTBP1,
SLC8A1, EXOC6B, GALNT10, ZC3H7B, DMWD, CAPN15, SLC47A1, CTNNA1, RHOBTB2, LRRC59, CDH4, RASA1, PAX1, APLP2, SLC25A28, CHRNB3, SPO11, CDK2, CSPG4, OR2F2, PDZD7, GFRA4, RANBP6, NPAP1, NUP188,
FAM135A, ZNF480, RABEP1, ASCC3, QTRT2, RFX1, DRD5, STK10, PRRC2B, ZNF682, TACR1, CNR1, SPRY4, NXPE3, TNFRSF12A, EDF1, CASR, FAM120A, YTHDC2, ITPRID2, GLE1, STAT1, MLNR, KIF11, ATG10,
SLC3A2, BUB1B, CADM3-AS1, ALAD, CDH5, WDR46, LRTM1, GEMIN4, IFNA21, TNFRSF10D, ANP32E, ARF1, CCDC88C, WIZ, TRAPPC10, API5, SLC6A20, SUPT16H, KPNA2, MYO3A, ATP8B3, POU3F3, FGF4, IL17B, KLHL18,
GRIK3, CNTRL, CPNE6, CEP55, ZNF146, TLN1, PVT1, CCT3, ZFAND3, CST5, ZNF609, ITGA6, BPESC1, GRID2, DNAJC13, ADAM29, MAML1, OR3A3, UCN, SLC22A13, DDX3X, HNRNPC, FBXW2, KCNA1, ALLC,
ABCF2, NPBWR2, PDE1B, MTMR7, LHX2, CCNJL, CELSR3, MAGEC3, POM121L2, URB2, XPOT, IL33R, MYOF, LMNB1, ZNF471, GNA14, MED22, BAK1, LARP1, CSNK1G1, VENTXP1, IFNA8, DSCR4, PRRC2A, FKBP15,
CUL3, BYSL, XPO1, IFNW1, GTPBP4, TEF, AVL9, MC2R, EMD, SIGLEC9, UBA5, EXT1, POTEKP, NUP98, KRTAP2-4, SUPT6H, MDC1, FLT3, PAX4, CAPN2, CD47, PCDHA6, CYP19A1, LNPEP, CPAP,
DOHH, TOMM40, MOGAT2, SH3TC2, SRCAP, BCAT1, AMBN, KRT81, HEATR1, CCND3, IFRD2, NRBP1, SRRM2, SLC22A8, GADD45A, MCL1, PAPOLB, PGF, SCN7A, FUT7, MRM1, FAF2, ACO2, CLCA3P, GUCY2F,
MOGS, UBAP2L, VWA7, GLRA3

Decreased expression (231):
RAB13, KLF9, DYNC2LI1, GTPBP8, MAN2B1, RNFT2, PPIC, GSTO1, RPA3, BDH2, COPZ2, RAB31, RARRES1, SOD2, DECR1, TRIT1, ZC2HC1C, MAGEH1, HSD17B11, TMEM106B, SMARCD3, KLHL27, TMEM14A, CCL17, ZBTB16,
IL7, LYRM1, FGA, RSRC1, WSB1, SLA, SLC35E3, BEX1, RRAGD, COX11, COQ10B, S100A13, PPIH, CIRBP, RNF170, LPAR1, THBS2, DUSP22, DCUN1D1, FKBP14, C1D, ALOX5, PROS1, IFT52, KCNK1,
RAB29, MTERF1, NUBPL, GMFG, RWDD2B, CFAP69, ZNF277, PDSS2, ST20, FGB, SPATA7, BMERB1, LINC00339, PMPCB, CXCL2, MYCBP, WASL, TEAD1, AIP, BBOF1, TNFAIP6, NFAT5, SIGLEC15, MED28, LDLRAD4,
FGL1, NUDT6, BCL2A1, SKAP2, UEVLD, EFCAB11, HSD17B7, LRRC61, LAMTOR3, ENOX2, RBMX2, H6PD, LYRM4, DNAJC22, ABHD18, ICA1, BTBD1, PFDN5, MAN1A1, BCL2L11, MILR1, TMT1A, NDUFB3, IQCK, BRAF,
NDUFC1, TSPAN31, RPS29, EYA1, MIR124-1HG, C3AR1, PLA1A, TTC33, MAP3K8, IL1B, POLR2G, CTSK, SSH3, SLC17A5, CROT, NME5, IFT22, LSM1, WFDC8, RNF13, HOXC6, LSM6, MT1E, PLTP, SLC24A1,
DCAF13, ARL3, LDAF1, TCEAL9, FPR1, LMBRD1, BACH1, UGCG, TMEM184C, WBP1L, POLR2H, TMEM231, LY96, LRRC40, STAMBP, IFT46, ANKMY2, UBE2L6, GPN1, ZNF124, IRAK4, MARCHF2, BLNK, RYBP, STX7,
CTBS, SMIM8, TCF4, PHF21A, CCL20, ZFHX2, PIK3IP1, EVI2A, RRAGC, MR1, MSRB1, FKBP1B, RHOQ, DYNC1I1, MXRA7, MEAF6, ALOX5AP, SDHAF3, CFH, BEX3, RUBCNL, TMEM260, SLC16A4, DNAJC8, KRAS,
PLBD1, ECHDC3, IDS, PCMT1, COQ3, ANXA11, SUMO4, GALNT1, CIB1, GRK3, MXD4, ANKZF1, DNAJC24, LCMT1, ATP5MF, MRPS33, USP14, KIAA0319L, FAM174B, LETMD1, HECTD4, PELI2, SERPINF1, ERCC1, SNAPC1,
GULP1, ALPK3, CLEC11A, C8orf44, CAMKK2, CRADD, BCKDHB, RBL2, ABHD2, GOLGA7, PSMA7, RELN, PCYOX1, PCOLCE2, ECM2, MITF, RPL34, SASH1, NDRG2, NT5C2, COA3, MDM2, PPIE, SFRP4, BBIP1,
SSX3, ARMCX6, LEPROT, CILP, C1S, COL11A1
